Gene set: CDK9 knockdown 96h HCC515
Species: Homo sapiens
Database: Enrichr library L1000 Kinase and GPCR Perturbations
Set type: genes differentially expressed after knockdown, knockout, mutation or overexpression of the named gene
Resource: https://clue.io/

Up-regulated or higher (300):
MT4 RIBC2 GOLGA2 WNT11 MAGEH1 OLFML1 PRAMEF12 GRN SSX3 PSMG2 LILRB5 ISG20L2 CADPS POLD2 GPS2 KIF5C HECW1 PCSK6 APBA3 THBS3 XRCC4 N4BP2L1 CTSV YIPF4 CCDC198
SSTR4 CYP4F8 MRPL34 CDC14A PROSER1 AKAP13 RARA SOX1 ASCL3 PDC NPHP4 SCN11A DTNB FAM124B AIMP2 HOXD12 RNF40 SLC17A6 XRCC3 HOXB5 SLC12A4 RORC POLM GPR137 LECT2
GSK3A GPR6 JUN XCR1 ZNF764 OPN1SW GPX5 CNOT1 ANAPC2 LINC00474 RAD51B ARR3 TTC9 FAM32A SYCE1L XYLB LIPA DGCR5 FAM76A SLC19A4P TOMM40 WDR91 TDP2 ADGB DIS3
USP49 PTPRS TRIM21 XPO1 ANGEL1 GOLGA2P5 PIP4K2C STXBP2 IL25 PGAP6 LIPC EDDM3A NEUROD4 CASP2 CFAP46 GRB7 GPHN GFM1 CD226 MAML3 DDX27 ZNF467 TCF20 NCF1C TYRP1
CPS1-IT1 SLC11A1 MIR622 NOP53 CCAR2 GDI1 ABCB11 TTLL5 SLCO1B1 TRAPPC9 HOXB8 ABCC8 URB1 VENTX FUT6 SSTR1 KDM4B LOC100131532 BRCC3 OR7C1 IL12RB1 CHERP MYO5A MFAP3L CCN5
GABRG2 SNRPG CRACDL PDE6A DGCR6L ACOT8 UPF1 GRIA1 KATNIP NME5 RAB3D THRA DUSP22 KCNJ1 OR5I1 ARHGAP26 FDPS GMNN SPC25 WARS1 DNAI1 WBP2 CBX8 ANGPTL3 ZNF787
LGALS9 KCNK15 FGF22 GRM5 NPHS2 CD4 TMEM151B PHYHIP CCT8 TBC1D22A F10 PNLIPRP1 S1PR4 MTMR3 CCDC134 CDH12 RPL13A STAT1 TOB2 OXT SLC2A2 CEP131 ADTRP FLT4 PRKRIP1
ZNF142 EIF3F DDO DNAI2 MAPK4 ZNF268 MAPK8IP3 TBL3 PLSCR3 AXIN1 CDKL5 GUSB CYSLTR2 DLG5 INSRR SLC35C1 UNC119 PLG PARP12 GCM1 ALDH1L1 RS1 ALX4 SS18L1 GDNF
HOXB1 EFHC2 DUS2 EDEM2 SYTL2 PLA2G4C SH3BP5 GRIA4 KMO KRT35 TRIP13 GAD2 MRPL39 NRDE2 SPATA31C2 KCNK13 KTN1 ELAC1 HLA-F CMKLR2 FAM13C DLGAP4 GIMAP6 DRD1 MEAK7
RTCA EFR3B ALDOC ARHGAP17 MAPKAPK5 UTP6 WWP2 SPTLC3 LRRC23 EIF4EBP2 TCOF1 AUH GDF11 DNAH9 SSX1 CEP162 H3C11 ZNF84 RPL7 SNAPC3 TLR4 COQ9 HLA-A NADK CCZ1
PROZ ERG H3-4 GPR68 TCTA CNBP RAPGEF3 MAGEB4 AKT3 DEGS1 MYBL2 GHSR MIA2 SLC35E3 KIAA0319L MIF CXXC4 RNASEL CHRNA6 XAB2 SMARCE1 HLA-DRB4 GPR132 SPACA9 ZNF41
OGFR ELP6 TEX28 H2AC18 ACBD4 OTULINL S1PR5 MTX2 RNASEH2B SLC5A12 CAMKV RBM26 DCAKD APCS FMR1 BCO1 IFT54 CXCR4 SLC25A30 EIF4E2 U2AF2 MRPS2 INPP5J ARMH3 CDH18

Down-regulated or lower (300):
ABCA1, ABCA7, ABCB8, ABCF1, ABO, ACKR2, ADAMTS7, ADCY10, ADCYAP1R1, ADGRF1, ADGRF5, ADPGK, ADRB3, AFF3, AGL, AHCTF1, AHI1, AKAP11, ALLC, ANKFY1, APBA1, APPBP2, ARMC6, ASNS, ATG9A,
ATP2C1, ATP8B2, ATXN7, BIRC2, BLTP1, BRAP, BTBD2, BTBD7, C11ORF48, CACFD1, CACNA1A, CACTIN, CALU, CBLB, CBLL1, CBR4, CBX4, CCDC70, CCK, CD6, CDH22, CDK13, CEACAM4, CENPN, CEP97,
CHD8, CHRDL1, CHRNE, CLCN4, CLDN5, CLDN9, COPS7A, CPLX2, CREBZF, CRY1, CSK, CSRP1, CTDSPL, CTF1, CYLC1, CYP2W1, CYTH3, DCAF13, DCAF8, DCTN5, DDR1, DENND4A, DHX34, DNAJA2, DNAJB14,
DOC2A, DSPP, DYRK3, EDA2R, EEF2, EGR1, ELK4, EPO, EVX1, EXOC7, EXOG, EXT2, FAM186A, FARSA, FBXO22, FBXO5, FEZ2, FGF1, FH, FMO6P, FNBP4, FPR1, FRS2, FTH1P5, FUS,
GBP2, GCLC, GJD2, GNL3LP1, GOLGA4, GPATCH1, GPR107, GPR135, GRAMD1B, GRIN2C, GYPA, H1-1, HERC2, HERC3, HOXA2, HOXD9, HSD17B10, IGH, IGLV6-57, IL12RB2, IL2RB, IL7R, INPP4A, INPP4B, INTS15,
IQCB1, IRGC, IRS4, IST1, ITGAE, KCNA2, KCNAB3, KCTD9, KIF25, KIFBP, KIR2DL2, KLHL20, KPNA1, LDHAL6B, LFNG, LGALS13, LIFR, LIPE, LOC220077, LPAR4, LRCH1, LTB4R, LYPLA2P1, MAGEA10, MAP3K13,
MAP3K5, MARCHF3, MARK3, MCM2, MEAF6, MED27, MEF2D, METTL4, MFNG, MGAT5, MLEC, MPDU1, MPZ, MRPL11, MTCH2, MTNAP1, MXD1, MYH15, MYL7, N4BP2L2-IT2, NCLN, NDUFA8, NDUFAF5, NGDN, NGLY1,
NKX3-1, NQO1, NRG2, NTSR1, OFD1, OR1F2P, OR7E14P, ORC5, OSM, OTUD7B, P2RX4, PADI4, PCDHA2, PCDHA5, PDCL, PDE11A, PDE1B, PDE3B, PGK2, PIGN, PIK3C3, PIK3R4, PIWIL1, PLA2G12A, PLA2G3,
PLEK, PLEKHH3, PLXNA2, POLR1F, POLR2L, POLR3B, POU5F1B, PPP2R5B, PPP4R3A, PPP6R1, PRDX2, PRF1, PRKACG, PRORP, PRPS1L1, PRSS16, PSD4, PSMB10, PTCD2, PTDSS2, PTS, QTGAL, RAB40A, RAD52, RAPGEF2,
RECQL5, RFX2, RGS13, RHAG, RHD, RHO, RNF121, RPL32, RPS16, RPS23, RPS5, RREB1, RRN3, RTN1, RXRB, SACK1E, SCAND2P, SCIN, SDHAF1, SEC31B, SERPINB8, SF1, SFRP5, SHPK, SLC35E2A,
SLC39A9, SMAD9, SNHG14, SNRPN, SNX27, SORBS1, SOS2, SOX2, SPIN1, SPRR3, SPTBN2, SRC, SS18L2, SSTR5, STEEP1, STK11, STRN, SUOX, SUV39H2, TBC1D19, TCHH, TFDP3, TGM1, THAP10, TIMM44,
TM9SF1, TNNT2, TONSL, TRIM15, TRIM25, TRIM27, TRPC4AP, TSPO2, TSPY1, TTC13, TTC28, TUBD1, TUBGCP4, TXNL4A, USP47, VPS13C, WBP11, WDR48, ZBTB22, ZNF227, ZNF335, ZNF408, ZNF442, ZNF652, ZNF771
